STK33 knockdown 96h HEPG2
Homo sapiens, Enrichr library L1000 Kinase and GPCR Perturbations

Set type: genes differentially expressed after knockdown, knockout, mutation or overexpression of the named gene
Resource: https://clue.io/

Up-regulated or higher (300):
SDK2, GPR50, CDH20, CASR, ASMTL-AS1, KCNA10, KRT12, URGCP, ZKSCAN5, IQCH, RBM48, PTPN21, ADCK2, ZPR1P1, FBXO22, CDK5R1, F2RL3, TRIM23, BMP7, MPPED1, PLCH2, LOC646934, FFAR3, RPL7A, AAMDC,
SCN8A, RBM12B-AS1, HOXA6, SLC25A30, FOSL2, ZNF174, GUCY2C, SCAND2P, RPS28, TBX1, RIC3, GABRA4, PDE6A, TMEM94, PHAF1, ABHD8, KIF17, ATXN7L1, ACVR1B, MAP7, NMUR1, BAIAP2, CLCN1, S100A5, TRAF6,
KCNJ9, FEM1B, NPVF, OMP, SIGLEC7, KLHL1, TLX2, GPALPP1, PACRG, L3MBTL1, CACNA1B, SLC6A9, RHO, NPY4R, PBOV1, GRIK4, IL36R, RAD50, C22orf46P, CRYBA2, PHF7, TBX6, C22orf31, ESRRA, ANKS1B,
GJA8, PEX7, LRIT1, IRGC, ALPI, ATF7, OXT, YTHDC2, AGFG2, GALR2, GPR75, BCL2L10, GDAP2, PLSCR2, CCKAR, RABGGTB, ZZEF1, P2RX6, EFR3B, PCDH11X, AAGAB, CCDC181, MAU2, AFG2B, TCL6,
UBC, EMX1, ZNF79, SCAPER, ATP6V0A2, NKX2-5, TRIP11, TSSK1B, PCDHA3, RBPJL, DNAJC28, NECTIN1, SPACA1, ARK2N, GRIN2C, LINC01558, ESS2, MGAT3, IBA57, PRKCG, DNAAF8, ADRA1A, MC2R, AVPR1A, CHRNA4,
AGGF1, NEURL1, DLGAP2, MAPK8IP3, OSBPL7, TRAPPC13, CDKL5, TMEM74B, RAB40C, THRA, PAX3, RFX1, VENTXP1, EFCAB6, CCL25, NCR1, PIWIL2, NCR2, WRN, SLC6A11, EPB41L4A-DT, ERMAP, GNRHR, PRDM9, CASS4,
ADCYAP1R1, C5AR2, KDM4D, ZFR, SPTBN4, TNR, SSBP1, DISC1, PIK3C3, AGAP2, ETFDH, CYP2A7P1, DTNA, CC2D1A, LOC400084, SLC26A1, FBXO24, POU3F4, LY6G6E, FN3K, S1PR2, LIMS3, SLC5A5, CASP10, UNC5C,
RGS6, HYDIN, PDK2, LANCL2, KCNQ4, ALOX15, NR2C1, FNDC11, MAP2K5, PCDHB1, ITPK1, KCTD13, CEP290, TREH, SIRT4, DNAH9, IFNA6, LPAL2, SP2, ONECUT1, MKRN7P, MGAT5, MROH7, PDE3A, LOC441601,
SPATA31C2, IFT54, KMT2D, ARNT, ZBTB7C, TTC22, POMT2, DHX34, IKZF1, HDGFL3, NEUROG3, MAPK8IP1, IL36A, DNASE1, MYO7B, MYL10, ZNF235, LHCGR, IL3, HNF4A, KCNH4, ZBTB7A, SENP6, LFNG, STRN,
RNF6, ERAP1, DHX57, RIOK2, CSNK1G1, SIK2, BTNL3, STK4, PKD2L2, RNF8, GOLGA6A, ZNF442, GPR22, PEX16, CPLANE2, MAGOH2P, LOC100129648, CNGB1, RPL23AP53, SLC4A5, OR7E24, C2CD2L, NXF2, BOK, NYX,
ARL15, NGB, MBL1P, SH2D3C, PPIL2, NOS1, AZGP1P1, PIK3R4, EEA1, VDR, VN1R1, CDKL1, NEUROD4, GLP1R, TBXA2R, TAF7L, KCNJ5, ZNF224, CDHR2, CYP2D6, RAB40AL, RPS14, KIF25, ZFHX2, KDM5A,
ALPG, CROCC, PRKN, KLF17P1, PIWIL1, KRT83, TSGA10, ZIC4, DLX4, LOC100507164, TAS2R14, TEX13A, PMFBP1, EPHA7, WNT2B, PDX1, CDK20, KANK3, NSUN3, RUNX2, AVPR2, TECTA, PDZD7, IRS4, TRMT61B

Down-regulated or lower (300):
ZMYM3, WRAP53, HMGN1, LPAR4, RPL34, CAPN10, KYAT1, MPZ, MTDH, FAM204A, RPS7, PFN1, BTBD7, MYOZ3, LOXL3, ACTG1, GCNT2, GMPPB, CHRNA6, SMARCD1, WDCP, IQSEC2, RPL19, LINC02249, KMT2A,
FAM110D, ELAVL2, ITGB5, LRRC8E, SPTB, TRPC1, RNASEH1, PPP1R2, SLC12A4, RPS6, CHRNB3, STIM1, CACNB1, SYPL1, PSMB5, CD19, ARHGEF12, RPS24, DOK3, TRA2B, GNAS, DYNLT3, TMEM222, PBRM1, C13ORF41,
AP2M1, GPR85, CORO7, RPS19, DUSP13B, SEMA3B, RPS9, RCAN3, GABRR2, RPS3A, FKBP15, KDSR, GUCY2F, SYT12, OR2S2, PLCH1, TUBA1C, BNIP3L, KIAA0319L, NME6, GPR3, CLSTN1, DPY19L1, IFNA10, CHRD,
MAPKAPK5-AS1, FN1, PSPN, RHAG, TSR2, HTR6, CLTA, ACTR1B, CHAT, RABIF, NIN, ELOA, PHLPP2, UBTF, FAM13C, ARIH2, MAP4, PLEKHA8P1, PSMD13, KLHL23, EXTL1, PAX5, TRIO, HES2, SLC4A7,
POLR2D, ENTPD4, HOXD9, EP400, CACNG5, CHAC1, CDKN2D, FOXL1, CEP250, HTR1A, GPATCH4, GUCA1B, RPLP2, USP46, GDAP1L1, SHPK, TUBA1B, ARMCX4, TBL3, LINC01711, ATG10, RPS27A, LPGAT1, CHIA, KCNC4,
WRNIP1, CALM2, HLA-DOA, NGFR, CEP131, LOC100131532, HOXD10, NTNG1, TBL1Y, TMEM223, TAAR3P, VIPR2, CD22, GFRA3, ABCB8, ADAM19, EHBP1L1, TUBG2, ERCC2, RAD54L2, MYOG, PAK2, MPZL1, SP3, ATP11A,
H3-3B, SLC5A4, ZNF208, ALDOA, B4GALT2, FAM66D, DCC, SZRD1, MAPK4, VAX2, PPIA, PITPNM1, PPFIA3, PCYT1B, HTR3B, ASMT, MYCNOS, MKKS, LIMD1, PPP2R5D, NEDD8, PSMG1, HSPB1, DUSP12, LRTM1,
NOP56, LOC100127972, RBFA, SIGLEC8, REM1, NPC1, ZNF286A, TNS2, PABPC1, NPHS1, EDA, GRIK3, ARPC1B, ABCC9, ELOA2, GIPR, ACTB, EGOT, DHRS7, TOMM22, BTN1A1, PRAMEF12, SMAD9, EXOC6B, THUMPD1,
RPL24, SLC19A4P, OR10H2, ITPR3, PSMA7, PRMT2, HNRNPA3, LOC100294145, SEPTIN9, LRAT, OR6A2, P2RX2, RAB3B, GRM8, HYAL2, ENTR1, HCRT, H4C13, CAMK2G, PGRMC1, OLAH, VAT1, CDKAL1, LOC257152, DRD5,
PRCP, GP6, TRGV5, EVC, APPBP2, CMKLR1, SARDH, THOC5, MCF2L-AS1, CTDSPL, POP1, PIGQ, IFNA21, LAMB2, CMPK1, SPTAN1, PDPR, DNAH2, KRT35, DESI2, JPT2, PPP6R3, QPCTL, TNXB, MYH8,
COL19A1, SIVA1, DNAJC8, MYF5, BCL9, OR7A17, GLRA1, CLOCK, NAGLU, ARHGEF10, NCKIPSD, ICMT, PPIAL4A, RPS27, ERGIC3, ERG, HNRNPA3P1, GPR31, OR11A1, TCF3, SH3TC2, H4C4, ACTR1A, B4GALT1, RIPPLY3,
ABCD4, GJA9, ATP5MF, CINP, TREX1, AKAP8, SLC66A3, ATP1B4, BFSP2, SEMA4F, ART1, CAV3, DENND6B, BRF1, HSPBP1, RPS20, PCNA, H2AP, PFKFB4, FRS3, STX2, IFNA14, ASIC4, NUDT7, KCNA3
